Set: Docetaxel_NCI-H661
Species: Homo sapiens
Database: Harmonizome dataset Tahoe Therapeutics Tahoe 100M Perturbation Atlas
Description: Docetaxel perturbation in NCI-H661 cell line (Tahoe Therapeutics)
Set type: drug perturbation
Association: gene-drug perturbation associations by differential expression of gene following drug perturbation
Measurement: gene expression by RNA-seq

Increased expression (100):
HDAC9, SEMA3C, HSP90AA1, DST, NTM, EEF2, HSPD1, RBMS3, HNRNPC, ANKRD33B, HNRNPA2B1, ZEB2, PCLO, ICE1, TXNRD1, PDGFC, SAMD4A, SYT1, TRIO, ZC3HAV1, HNRNPH1, CDH19, SFRP4, RACK1, UTRN,
GJA1, WDPCP, HSP90AB1, DDX5, ELOF1, SH3RF2, NFKBIA, EIF4G2, METAP2, MB21D2, NALF1, FLNA, IWS1, CSNK1A1, RAPH1, PPP1R12A, MTCL1, SERTAD2, ANXA1, COL11A1, DOCK5, OPHN1, SKIL, MEF2C, TUBA1B,
HMGA2, CREBBP, CSRNP3, POTEF, ZNF608, WDR75, POSTN, PSMD14, MAD1L1, TGFB2, OSBPL10, ZC3H13, TRIP12, SQSTM1, CCNYL1, HSPH1, ZNF407, FER, SMAD6, SFPQ, TUBB4B, ARHGAP26, CTIF, RSRC1, FNDC3A,
ZSWIM6, RPL26, EPB41L3, UBN2, CSMD3, PTEN, SCFD1, TM7SF3, SUZ12, RERE, RBM28, TULP4, PSMD12, STAT1, CCPG1, RFC3, SPAG9, VPS13D, OSBPL9, TUBB2B, TEAD1, AHNAK2, EWSR1, PIK3R3, OSTM1

Decreased expression (100):
PTMA, ERBB4, HSPA5, CDH10, GAPDH, HSP90B1, MDK, PHIP, CTNNA3, IMMP2L, TMSB10, RPS16, MKI67, VIM, CENPF, CADM2, AHNAK, RPS6, WSB1, TOP2A, COL1A2, SRP54, PARD3B, COL3A1, PBX3,
CALR, GPC3, SIPA1L3, PDIA3, ADGRV1, MARCKS, RPS8, KHDRBS1, BIRC6, CTNNA2, LAMC1, MAP4, RPLP1, SETD5, LRRC4C, PRELID2, WASF2, FBXO17, PPDPF, DNAJC1, ARID2, RAD21, LHFPL6, NFIA, RPS25,
NIPBL, RPL19, PABPC1, MRPS6, FTL, MAP1LC3B, KPNB1, ERO1A, ARL6IP1, CUX1, CDH6, NCAM2, ATP5F1B, RTN4, BMPR1A, RPL32, NHSL1, PRRC2B, P4HA1, PRTG, RPS21, RBM20, PRKDC, TOX, PGK1,
G2E3, ISG15, CSDE1, SRPK2, JMJD1C, RPL36A, GARS1, EVI5, USP34, NUCKS1, DENND1A, P4HB, CLIC4, RPL34, CCNY, NCOR2, GSE1, TCF12, RPL31, SLC38A1, SFTPA2, THOC2, GULP1, FBL, ADNP
